CPC013 PC3 6H-BRD-K27630390-10.0
Homo sapiens, Enrichr library LINCS L1000 Chem Pert

Set type: genes differentially expressed after treatment with a drug or compound
Resource: https://clue.io/

Up-regulated or higher (19):
- CHRDL1 (chordin like 1)
- SLC27A3 (solute carrier family 27 member 3)
- MELK (maternal embryonic leucine zipper kinase)
- NAXD (NAD(P)HX dehydratase)
- ARHGAP28 (Rho GTPase activating protein 28)
- ZNF839 (zinc finger protein 839)
- APOE (apolipoprotein E)
- IGHM (immunoglobulin heavy constant mu)
- NOTCH1 (notch receptor 1)
- CBFA2T2 (CBFA2/RUNX1 partner transcriptional co-repressor 2)
- IL16 (interleukin 16)
- CDH3 (cadherin 3)
- DSG2 (desmoglein 2)
- ADH5 (alcohol dehydrogenase 5 (class III), chi polypeptide)
- HSPH1 (heat shock protein family H (Hsp110) member 1)
- IPO9 (importin 9)
- CA12 (carbonic anhydrase 12)
- GNB5 (G protein subunit beta 5)
- DLGAP4 (DLG associated protein 4)

Down-regulated or lower (9):
CCHCR1, NPAS2, ATXN7L1, CHRNA3, PTPN13, TAF6, LPGAT1, PPID, CACNA1I
